Organism: Homo sapiens
Source: Enrichr library LINCS L1000 Chem Pert
Set type: genes differentially expressed after treatment with a drug or compound
Resource: https://clue.io/

Up-regulated or higher (89):
GINS3, KRT84, LOC100505650, PIGC, PTPRC, CEP57, DICER1, BTF3P11, IFNA10, CDO1, CYP1A2, CREB3L1, MTMR7, PPFIBP2, NABP1, ERG, NREP, ACHE, NRG1, DTNA, UBR7, TCP11L1, TCP10L3, CAPG, HUS1,
ATXN10, ITGA2B, ETF1, CACNA1G, SLC25A4, NBR1, GNB1L, ITGA5, ITGBL1, ART3, LSM12, ITPR1, FOXM1, NCR3, MVB12B, MBNL1, ECEL1, CSK, FLT1, CLCNKB, CNDP2, DMWD, HTR5A, EML3, IGFALS,
ENDOU, DTL, TRIM38, NR0B2, HSP90B1, NRXN2, ATG9A, RASGRF1, COQ8A, NR0B1, MT1G, FLNA, LEPR, RBMS1, PPP1CC, PTH, ARHGEF12, CRELD2, CTRB2, IGHM, TDRD3, AAGAB, KIF22, CENPC, SYK,
GNL3L, GALNT1, MAP2K2, ABHD4, CLEC16A, KIF17, LMO4, CDK10, PPIA, POLG2, GTF2H2B, MEIS3P1, CAPZA2, IL6ST

Down-regulated or lower (139):
ABHD6 ABLIM1 ACAP1 ACO1 AKT1 ALDH7A1 ALOX5AP AMACR ARHGAP25 ARHGAP28 ARHGAP33 ASAP3 ASIC2 ASIC3 ASPH ATP2A3 ATP6V0A2 B3GAT3 BARX2 BCL7A BHLHE40 BLCAP BMP1 BMP5 BMP7
CA12 CADM4 CALM1 CALM3 CALML5 CALR CAMKK2 CAPN2 CASP2 CASP3 CCDC33 CCDC40 CCDC81 CCL18 CCL19 CD164 CD207 CD7 CDC25A CDC42BPA CDKN2D CEBPE CELSR1 CHKA CILP
CLEC7A CNOT4 CORO1A COX7B CRYGC CSTF1 CTNND1 CYB561D2 CYLD CYP1A1 DCP1A DCPS DDOST DNAJC9 DOT1L DYRK1B EIF5A EMP1 EPS8 EPX ERBB2 ESRRA EXTL1 FAM120A FAM149B1
FAM153A FAM162A FBXL12 FBXW7 FIRRM FKBP14 FOLH1 GABRR2 GAPVD1 GGA1 GGCX GHRHR GPR107 H2BC12 HADH HBB HDAC6 HFE HNRNPL HNRNPU HTR3B IKBKB IKBKE IPO9 ITGB3
KHDC4 LAGE3 LSM14A LSR MAPKAPK5 MINDY2 NIBAN1 NOP14-AS1 NPBWR2 NPR2 NR2F6 NRIP1 NTRK2 OXSM PIK3CA PIN1 PIP4K2B PMM2 PMP22 PMPCA PNLIPRP2 PRKACA RAB27A RAB3A RADX
RAI14 RALGDS RARB RETREG2 RUVBL1 SENP6 SKP1 ST3GAL6 STAT5B TGFBR2 TOP2A TPD52L2 TXNL4B ZNF395

Gene set: CPC014 NPC 24H-geldanamycin-10.0
